GSE108971 Diabetic Hs EpicardialAdipose
Homo sapiens, Enrichr library Diabetes Perturbations GEO 2022

Study: GSE108971
Set type: genes differentially expressed in disease samples or models against controls
Resource: https://appyters.maayanlab.cloud/#/Gene_Expression_T2D_Signatures

Up-regulated or higher (170):
NHERF4, HSD3B1, CLDN1, RASSF7, NMU, VIPR2, ASTN1, DLGAP2, DRC11, MST1R, DPYS, NTNG1, KLK5, HSD17B6, CKMT1A, BRINP2, MSLN, PTPRQ, KRT19, ERAP2, CTAGE8, GABRB2, IL18, KRT8, MYRF,
REEP1, CHST4, DSC3, PTGS1, LINGO4, MMEL1, BCHE, EFNB3, RORC, ALOX15, AADAC, DSP, SMTNL2, ZNF311, ILDR2, TGM1, ENPP5, PCDHA12, LRRN4, GPRIN2, SERPINB7, OR2S2, KLK8, USP17L2, BNC1,
SLC4A4, NXPH2, SPAG8, KLK11, MUC16, FAM177B, RAB27B, UPK3B, RSPO1, PDZK1IP1, LHCGR, SLPI, SLC9C2, PCDHA11, KNDC1, IL22RA1, PKHD1L1, LHX9, TMPRSS3, MGARP, CLCNKB, LRP2, CFAP57, GRB7, SERTM1,
SMPD3, ATRNL1, USP43, ACTBL2, SYT4, FAM153A, KIRREL2, DPP4, VSIG8, KLRC3, CTAGE4, ANXA8L1, PRR15L, ITLN1, ADRA1B, DDI1, WT1, CERS3, SEZ6L2, RTP4, CFC1, MAGEL2, NPIPA5, DACT2, KLHL4,
ANXA8, TMEM151A, CPA4, USP17L4, FAM153B, EPS8L1, SULF1, PCP4, PRR15, ZNF177, IGSF9, ARHGAP44, CXADR, CRB2, CARNS1, CACNG4, VWC2L, CBLN2, CA11, SCG5, FLRT3, KCNT2, KCNA4, MYO5B, CA9,
SPRR2B, C4B, CPNE4, SPRR2F, LIPM, SALL2, OGDHL, ITLN2, CFB, KRT18, GATA5, PEX5L, CHAD, GRHL3, RPRM, CLIC3, RAB17, TRIM29, AGRP, UPK1B, HP, PRG4, BICDL1, LEFTY1, FGF9,
GALNT9, CTSE, FRAS1, CLDN15, RIPK4, SSTR1, RAET1E, TBC1D3K, KLK12, RPS4Y1, AMHR2, RASSF10, SLC28A3, SCEL, MAL2, TCEAL6, EPHB6, NPY4R, CGN, KCNH5

Down-regulated or lower (201):
ACTC1, ACTG2, ADAMTS1, ADAMTS4, ADAMTS9, ADGRE3, ADGRG3, ALPL, ANKRD1, ANPEP, APOBEC3A, ARC, AREG, ARID5A, ASTL, ATG9B, BATF, BCL2A1, BHLHE40, C2CD4B, CAMK1G, CBARP, CCIN, CCL19, CCL2,
CCL20, CCL7, CD177, CD300E, CDKN1A, CH25H, CHI3L1, CLEC4D, CPSF4L, CSF3, CSRNP1, CXCL2, CXCL3, CXCL5, CXCL8, CXCR1, CXCR2, CYP26A1, CYP27B1, CYP4F2, DCSTAMP, DEFA1, DEFA3, DUSP2, DUSP5,
EGR3, EMP1, F8A3, FCGR3B, FIBCD1, FJX1, FOSB, FOSL1, FOXJ1, FPR1, FPR2, GADD45B, GADD45G, GALR2, GAP43, GEM, GJB6, GLT1D1, GNAT1, GPR3, GPRC5A, GPRC5D, HAS2, HLA-DRB3, HMOX1,
HSPE1-MOB4, ICAM1, ICOS, IDI2, IER3, IL11, IL1B, IL1R2, IL1RN, IL6, INHBA, ITGAX, ITPKC, KBTBD8, KDM6B, KHDRBS3, KIAA1549L, KIF1A, KLF16, LBP, LCN10, LCN2, LDLR, LIF, LILRA3,
LILRA5, LILRB3, LIPN, LMNB1, LMTK1, MAFF, MAP2K3, MCEMP1, MFSD2A, MGAM, MIDN, MMP1, MMP19, MSC, MT1A, MT1M, MT2A, MUSTN1, MYC, NAMPT, NEFL, NFIL3, NPTX2, NR4A1, NR4A3,
OR52N1, OR52N5, OR56B1, OR56B2, OSM, PADI4, PHLDA2, PI15, PI3, PLAU, PLAUR, PNP, POTEG, PPRC1, PROK2, PTGS2, PTX3, PWP2, QRFP, RCAN1, RELB, RGS16, RGS2, RND3, RNF122,
RTL1, RTP5, S100A12, S100A8, S100A9, SELE, SELL, SEMA4A, SERPINB2, SERPINE1, SERTAD1, SH2B2, SIGLEC5, SIK1, SLC11A1, SLC19A2, SLC25A25, SLC2A3, SLC39A14, SLC7A5, SLCO4A1, SNAI1, SOCS1, SOCS3, SOX15,
SPHK1, SPINK4, SPP1, SPSB1, STC1, TAC1, TACSTD2, TBC1D3C, TDO2, THBD, THBS1, TIPARP, TMEM158, TNC, TNFAIP6, TNFRSF10C, TNFRSF12A, TNFRSF6B, TNS4, TREM1, TREML4, TRIB1, UBASH3B, XIRP1, ZC3H12A,
ZFP36
